Organism: Homo sapiens
Source: Enrichr library LINCS L1000 Chem Pert
Set type: genes differentially expressed after treatment with a drug or compound
Resource: https://clue.io/

Up-regulated or higher (66):
ABHD4, APOC1, APOC2, APOE, APOL1, ARHGEF6, BST2, C1RL, C1S, C3, CARMIL1, CDH1, CFD, CLEC2B, COL3A1, COL4A5, CX3CR1, CYP1A1, CYP4B1, DACH1, DDIT4, DLK1, DNAJC12, ELF1, ELF3,
FCGBP, FOXO4, FXYD3, FZD7, GBP2, GLUL, GOLGA8H, HMOX1, HSPB8, LAPTM5, MAGEA3, MEIS1, MEIS2, MVP, NUPR1, ORAI3, PADI2, PBX1, PDGFD, PDZK1IP1, PEG10, PIR, PLAAT4, PLAGL1, PLEKHB1,
PPBP, PYCARD, RASSF2, RGS1, ROBO1, SCD, SCNN1A, SELENBP1, SELENOP, TAC1, TFPI, TNFAIP2, TNFSF10, TSC22D3, TUBA1A, WIF1

Down-regulated or lower (46):
- AKR1B1 (aldo-keto reductase family 1 member B)
- EGR2 (early growth response 2)
- DUSP4 (dual specificity phosphatase 4)
- IRS1 (insulin receptor substrate 1)
- MAP7 (microtubule associated protein 7)
- ADA2 (adenosine deaminase 2)
- CAV2 (caveolin 2)
- POLE2 (DNA polymerase epsilon 2, accessory subunit)
- EGR1 (early growth response 1)
- YTHDF1 (YTH N6-methyladenosine RNA binding protein F1)
- ITGA6 (integrin subunit alpha 6)
- SUV39H1 (SUV39H1 histone lysine methyltransferase)
- LDHB (lactate dehydrogenase B)
- NT5E (5'-nucleotidase ecto)
- SPRY2 (sprouty RTK signaling antagonist 2)
- INHBA (inhibin subunit beta A)
- GNA11 (G protein subunit alpha 11)
- SLC3A1 (solute carrier family 3 member 1)
- FSD1 (fibronectin type III and SPRY domain containing 1)
- CAV1 (caveolin 1)
- SLC43A3 (solute carrier family 43 member 3)
- CCN1 (cellular communication network factor 1)
- SERPINE2 (serpin family E member 2)
- CDC6 (cell division cycle 6)
- FOSL1 (FOS like 1, AP-1 transcription factor subunit)
- CSGALNACT1 (chondroitin sulfate N-acetylgalactosaminyltransferase 1)
- TRBC1 (T cell receptor beta constant 1)
- IFRD2 (interferon related developmental regulator 2)
- CCND1 (cyclin D1)
- MET (MET proto-oncogene, receptor tyrosine kinase)
- AREG (amphiregulin)
- IER3 (immediate early response 3)
- G0S2 (G0/G1 switch 2)
- TMSB15A (thymosin beta 15A)
- EFNB2 (ephrin B2)
- ACSL1 (acyl-CoA synthetase long chain family member 1)
- FHL1 (four and a half LIM domains 1)
- CTSZ (cathepsin Z)
- SPRED2 (sprouty related EVH1 domain containing 2)
- DUSP5 (dual specificity phosphatase 5)
- CTNNAL1 (catenin alpha like 1)
- OAT (ornithine aminotransferase)
- IGF1R (insulin like growth factor 1 receptor)
- MYBL1 (MYB proto-oncogene like 1)
- SLC1A1 (solute carrier family 1 member 1)
- EREG (epiregulin)

Gene list: LJP006 BT20 24H-selumetinib-3.33
